Organism: Homo sapiens
Source: Enrichr library RNAseq Automatic GEO Signatures Human
Set type: genes differentially expressed between conditions of a GEO RNA-seq study

Up-regulated or higher (250):
FRYL, DHX29, TOP1, LAMA5, WDR43, VASN, DLAT, CTDSPL2, LA16C-306E5.2, FHL1, CPD, NSUN5P1, TOP2A, ZNF507, PNPT1, LCP1, SLC38A1, SMARCAD1, USP9X, ZC3H12A, TENM3, PPM1E, ANKRD28, VWA5A, TUBGCP6,
CELSR1, IL6ST, ITPR1, SCD, RDH10, NUDT3, CSDE1, DDX46, EDEM3, USP34, AHR, PDE5A, LIMS1, NOC3L, UBR5, LRP5L, ASH1L, CHD2, NUCKS1, PTPN11, AGTPBP1, SLC6A15, GOLGA8A, KMT2C, KIF15,
OLFML2A, EXOC1, SF3B1, AKAP6, CA12, SDC2, EPRS1, CREBZF, LRBA, IARS1, PDE4D, MTREX, MATR3, DTX3L, ZKSCAN1, HEATR1, NAA50, CSE1L, ZNF770, ADD3, NARS1, LENG8, MYH10, SON, ATP13A3,
MYO1D, PHLDB2, PAPOLA, HNRNPH1, EDEM1, IGF2BP3, ZNF621, COL1A1, ATP2B1, PRRC2C, EIF2S3, LPP, COL7A1, RP11-231C18.3, MDN1, TRERF1, MPZL2, EIF4G3, F2R, CCAR1, KIAA1958, C3, LIPG, PILRB, AP4E1,
COL4A1, OPA1, CNOT1, PPP6R3, COL6A3, EIF2S2, ATR, COL3A1, JMY, MTUS1, ARHGEF12, KNTC1, WNK1, RCC2, PCOLCE, ZBTB38, THBS2, BTBD1, NCOR1, ZNF106, PAPPA2, LUC7L3, SRP72, GTF2I, TANC1,
SEPTIN11, DDX21, XPO1, USP7, MTIF2, AL589743.1, ZFR, SETD5, SUZ12, SREBF1, NID1, RNMT, EIF2AK2, PRKDC, SCG2, ZNF24, PARP14, EML4, PKD1, FOXN3, ATM, IGF1R, MYO1B, DSE, TOP2B,
SERPINH1, PEG10, UBA6, UNC5B, SUPT16H, SEL1L3, HMGCS1, IDE, WASH5P, BCAT1, PTPN13, HERC2P2, GSE1, HSPD1, TRPM7, ATG2B, FEM1B, TNKS, TRIM24, THY1, SLC4A7, LRPPRC, SMARCA5, DNM1L, GNL3,
RFC1, RP11-206L10.2, CA9, DDR2, SLC39A6, COL4A2, SLC30A9, MAP4K5, MYCBP2, MAK16, TAF2, DIO2, BIRC6, LARS1, HSP90AA1, DHX36, MAPK8IP3, MYC, PBRM1, MAP3K14, ME1, OGFRL1, THAP12, NUP160, PUM2,
TGFBR1, DDX17, ITGAV, NPIPA1, PDGFRA, EIF3E, PLOD2, IGFBP5, CTNNB1, IL2RB, ANKRD11, ENAH, FNDC3A, MIB1, CMTM6, TRABD2A, ABCE1, OGT, SBNO1, MKI67, ICE1, POGZ, XPOT, PAICS, KSR1,
ZKSCAN8, STAG2, AFF4, KIF21B, KMT2A, RPS6KA3, CIPC, MFAP4, SMG1, ANKIB1, ALDH1L2, TASOR2, ZMYM4, MGA, ITGA2, CEP57, CDK6, COL5A1, CRYBG1, CCND2, PDGFRB, ZWILCH, DDX3X, PTPRG, PODXL

Down-regulated or lower (250):
BCL2L1, TK1, TPM2, MYL6, FKBP2, SERPINB7, NHERF2, CALM2, AC004231.7, C12orf75, RPL9, MRGPRF, NCEH1, SLC25A11, MTCH1, RPS26, CALR, CCM2, STMN1, LMNA, MYO1C, TXNIP, PSMB7, ATOH8, IL11,
MEPCE, RNASEK, PPP1CA, STC2, SMTN, CDKN1A, TUBB6, NQO1, ABHD12, SLC44A2, RIC8A, WNT5B, USB1, POMGNT1, CTSC, MYDGF, HK1, ENO2, LGALS1, MT-ND3, AVPI1, ACOT7, DBNL, HLA-E, TUBA1C,
DCTN2, SERPINB2, GNB2, HERC4, ODC1, SDC1, KLF2, BSG, RACK1, MXRA7, MT-ATP8, EEF1G, VIM, COPS6, TUBB, COTL1, LASP1, SERPINE1, BTBD6, ERCC2, MT1E, CD63, CD44, TMSB10, KRTAP2-3,
GABARAP, ACTB, PPDPF, AXL, REEP2, MTATP6P1, ADORA2B, RPLP0, GADD45GIP1, FOSL1, TOR4A, IL24, WDR1, AP1M1, GPRC5A, CHAC1, ADAMTS1, PRR13, ATP6V0E2, RPL7A, DRAP1, MGLL, SAE1, NLRP1, PRXL2B,
VOPP1, PLIN3, RBM42, CD99, URGCP, ILK, RHOB, SH3BGRL3, PGAM1, PFN1, ITGB2, RP13-1032I1.10, HSD17B2, FKBP4, PSMD2, TUBB4B, CAMK2N1, DKK1, CAVIN1, SERINC2, PPP1R15A, ENO1, PRDM8, RASA4, CHMP6,
FAM20C, CAPN1, CD68, TUBA1B, CORO1C, RPS6KA4, LYPD1, ERCC1, NANS, CFL1, EIF6, VAT1, MT-ATP6, RAB5C, CAPNS1, CLTB, IFI27L2, FSTL3, LAYN, UBB, CAVIN3, SMAP2, CREB3, PDZD11, TAX1BP3,
ANXA2, SAC3D1, ID3, ARPC2, SLC2A1, RHOC, MMP1, PLP2, SELENOW, ACTN1, TFPI2, LRRC59, ADGRG1, SNX17, HMGA1, P4HB, S100A6, CCND3, FXYD5, HSPA8, UBA1, AK5, CRAT, RANGAP1, DYNLRB1,
UBTD1, GPR176, PTTG1IP, PSMB6, SQSTM1, MYEOV, CAPG, BAD, RGMB, GAPDH, MEAK7, SDF2L1, CUTA, TCF19, DNAJB1, YKT6, LRRC20, COPZ2, PRELID1, EFEMP2, TNNT1, ITPRIP, EML1, FGF5, ARHGDIA,
MT2A, IGFBP4, METRN, ACTG1, HPCAL1, RRAS, PPIF, PLPP3, SURF4, CLIP3, SEMA7A, GDI1, NRIP3, UBC, BOK, KRTAP1-5, ADARB1, GSTO1, FTL, CCN1, RHOA, TCF21, CSRP1, PSME3, TM4SF1,
ZDHHC12, LAMTOR1, ANKRD13A, QSOX1, DNER, ELOVL1, ACTG2, CCDC85B, EHD1, IGFBP6, CAPZB, ACTR1A, RPL35, TMBIM1, RAB32, UBE2S, PEA15, ANXA5, TMEM120A, PLAUR, TUBB3, AOX1, RHOG, MYL9, SPHK1

Gene list: Facilities Kmst6 Aug-Initiated C-Myc GSE118113 1
Study: GSE118113
